Organism: Homo sapiens
Source: Harmonizome dataset LINCS L1000 CMAP Chemical Perturbation Consensus Signatures
Set type: small molecule perturbation
Association: gene-small molecule associations by differential expression of gene following small molecule perturbation
Measurement: gene expression by L1000 assay

Decreased expression (5):
- FBXL12 (F-box and leucine rich repeat protein 12)
- NFATC3 (nuclear factor of activated T cells 3)
- SKIC8 (SKI8 subunit of superkiller complex)
- AEN (apoptosis enhancing nuclease)
- LINC02249 (long independently transcribed non-coding RNA 2249)

Gene list: BRD-M43082489
